Organism: Homo sapiens
Source: Harmonizome dataset CMAP Signatures of Differentially Expressed Genes for Small Molecules
Set type: small molecule perturbation
Association: gene-small molecule associations by differential expression of gene following small molecule perturbation
Measurement: gene expression by microarray

Increased expression (99):
ALOX5, ALOXE3, ANKRD55, APOE, AREG, ARHGEF6, ASB1, ATP2A3, CACNB1, CAND2, CCDC198, CCL19, CD200, CD70, CDKL1, CMAHP, COL11A1, COL1A1, COL9A3, CTIF, DLK1, DPF1, DPP4, DUSP6, ECE1,
EFEMP2, ETV7, FAM120C, FGF6, FHL1, FUT2, GK2, GPR137, GRM8, GSAP, HCRTR2, HLA-DQB1, HR, ITGB1, KCNJ4, KLHL25, LENEP, LILRA1, LILRB3, LIPE, LMOD1, LRRC75B, LYZL6, MLXIPL, MNMIP1,
MYO7A, NAALAD2, NAG18, NCAN, NPPA, NPY6RP, OR7E24, PARP11, PCDHB13, POLM, PRF1, PTGER3, RFPL3, RGS12, RGS14, RNF126P1, RPL23AP32, RTN2, RXRB, SAA3P, SCAND2P, SFI1, SH3BP2, SHANK2, SHOX2,
SIGLEC7, SIT1, SLA, SLC35D1, SNTA1, SNX1, SRD5A3, ST8SIA3, STAC, STC1, STEAP4, SYNDIG1, TAPBP, TBC1D22B, TFAP2A, THRB, TNFRSF11A, TNFSF18, TRD, TTC38, VNN2, ZC3H7B, ZMIZ2, ZPR1P1

Decreased expression (99):
CPB1 SLC17A2 LINC00597 PIM2 RPGR CRMP1 TINF2 HOXC11 GPC3 ARSB KCNN2 ONECUT2 MTNAP1 CYP7B1 RFXAP STEEP1 H4C3 TNFRSF8 MBNL3 ZNF428 ERCC6 POMT2 MAP3K8 ELSPBP1 NEUROD4
STRA6 ZNF280D B3GALT4 FMOD GRPR GEMIN8 PCDHA6 COPZ2 CNKSR1 ZNF324 EPHX2 TMEM242 ATG10 CIDEC SCN10A TOR4A H1-4 CCDC85C SPINK4 R3HCC1L RNF208 ERN2 DCAF16 ZNF362 TMPRSS4
CNTFR WDR33 ARHGDIG ZFHX4 SPTBN2 MSI1 KDM8 DTX2 CALCOCO1 PRRG4 CLDN17 CDADC1 RNASEL PAIP2B ZDHHC14 KLHL28 LONRF3 KCNMB3 NFAT5 FAM110B UBQLN4 SMAD5 PLD2 TUT1 MGC12488
TNS2 CDC42EP1 SYNC AOC2 SEMA7A SEMA6D CDKN2D APBB3 GADD45G P2RY4 C8orf44 AKR1B1 CCP110 SLC3A1 USP18 LMX1B SLC26A2 DNMT3A PODXL2 SLC9A2 IFT81 RAB30 CEACAM4 TGFBRAP1

Gene list: pramocaine-6054
